# Dicloxacillin

Organism: Homo sapiens
Source: Enrichr library LINCS L1000 Chem Pert Consensus Sigs
Set type: genes differentially expressed after treatment with a drug or compound
Resource: https://maayanlab.cloud/sigcom-lincs/#/Download

Up-regulated or higher (244):
PUDP, MAD2L1, HAT1, MAPK1, IPO5, ZDHHC13, LMNB1, DCK, RPIA, FAM13A, ADORA2B, LYZ, PITPNC1, GPA33, CCNA2, MMP9, CDKN2C, OLFM4, FBXO11, GINS2, GGH, RNF43, CES1, PLAC8, DHRS2,
COL6A3, PRKCB, TIMELESS, CAMKK2, ANPEP, DSCC1, PTTG1, CCNB2, UBL3, DNM1L, CENPU, EPHB2, NELFCD, APOBEC3G, SOX11, SIDT2, CDKN3, PPARG, LEF1, CYP4B1, PRAME, IL1R1, HIRA, FKBP4, ESPL1,
HNRNPA3, TLE2, RANBP1, CEMIP, TYMS, STC2, TSPAN7, APBA2, CKAP4, CKB, SATB2, TMEM14B, PRC1, HK2, LRP4, TOP2A, CDK8, ADAM19, PLOD2, TMEM164, PPP3CB, CD320, ARG2, RACGAP1, PRR15L,
YME1L1, GTPBP8, NPTX1, JPT1, TRMT5, TGFBI, DNMT1, P3H2, SPTSSA, EMP2, AHSG, S100A12, TMEM158, FABP6, SMCHD1, SEC23A, PRG2, FASN, CDC7, SLC26A3, PCP4, APOA2, USP7, CD1E, NMU,
RBP1, GPD1L, SMC1A, EPS8, MMD, IGFBP5, TSPAN5, ASPH, ALB, ERGIC3, ENC1, MICAL2, TARDBP, MCM2, RAD23B, MBTPS1, EIF5, GMNN, FAM171A1, SERPIND1, DEFA5, SIDT1, KIF20A, ID1, ALOX5,
PLIN2, SERPINF1, ARNT2, MEX3D, CDC45, FBXO5, TPX2, SORT1, TMEM106C, ROBO1, DGKD, CENPM, EREG, REG3A, CRKL, TAF4, CPB1, DBI, ATP9A, MIOS, PXMP2, POLR1D, DEFA6, POLE2, FSD1,
CCNE1, ATP10B, S100A9, AGT, IL7R, MARCKSL1, NEK2, HILPDA, TMX4, ELANE, SERPINE2, UBE2C, CDH2, GLUL, ZWINT, STC1, BIRC5, GINS1, RPA3, ZFPM2, MS4A3, PI4KA, ZFP36L1, EGF, NUP107,
MPO, CTNNBL1, RRM2, XYLT1, ATXN10, PIGB, PRIM1, CNN3, AKAP12, MAGEA6, COMT, PPP1R3C, CHST2, CAMK2N1, PID1, ECHDC2, PLAT, PCSK6, FABP1, CHMP6, CYB5A, GATM, TNC, HIC2, DNAJA3,
PEX11A, NAXD, LGR5, NMB, HPRT1, NDRG3, AKR7A2, PRDX2, MAGEA3, GNAS, CHN2, NUP85, EXOSC4, AFP, UFD1, RUFY3, PKIA, TOP1, NBL1, WNT5A, MDFIC, RUBCNL, TPSB2, CD200, APOB,
TPSAB1, RRS1, RHOBTB3, MCM5, G0S2, HLA-DQB1, CXCL13, VIL1, INPP5A, PEA15, CLC, DTL, TFRC, DCXR, CEACAM6, APOA1, ZNF266, CLGN, THAP7

Down-regulated or lower (246):
LASP1, RBM47, AIM2, ISG20, MYLK, S100A11, RND3, IFI27, ABHD17B, HPGD, PUF60, CLU, TNFSF10, PFKL, ECPAS, GAL, CXCL5, L1CAM, ATP6V1G1, SSBP2, FOLR1, SQSTM1, IRF6, PLEKHA5, NNMT,
OSBPL8, GABRP, MMP7, MAP7, TM4SF4, CD14, LAMC2, ADAM28, CLDN10, MSMB, GSTP1, CYBA, ARHGDIB, KRT5, RUNX1T1, MTUS1, QDPR, ITGB1BP1, PDGFD, NOTCH1, IFI16, SLC75A1, PTTG1IP, VSIG4, KLF5,
ELF3, MME, MN1, ACTG2, FLNA, DOK5, CRYAB, PODXL, MGLL, SPP1, MYBPC1, CLIC4, MFGE8, IFIT1, CSTB, CLEC2B, GNAI1, E2F2, KLF6, FBXO2, EZR, CRIP1, TXN, PTPRZ1, GUCY1A1,
PAPSS2, PNKP, PTPN13, AQP3, KRT16, NT5E, BAD, STATH, JAG2, CRABP1, TPD52, PRKCQ, CGA, ACKR3, CYB5R2, TLR4, CXCL14, PRODH, SCGB2A1, SCPEP1, KRT14, RBPMS, CRABP2, GRB14, CORO1A,
KCTD12, ESR1, DDX42, PTHLH, DDX3Y, SLC2A5, TDO2, TNFAIP2, ASCL1, RPS4Y1, ZNF185, MFAP2, PNMA2, CX3CR1, OGDHL, BCL3, ZFP36, PRKD2, CHST15, USP9Y, TRAF3IP2, LUM, OPTN, FGF13, AMDHD2,
RBM34, RFTN1, PNISR, BGN, SERPINB5, IGFBP6, TRIM29, CXADR, MYOF, RGS5, FGF1, KRT6A, BMP6, RHOF, RAB11FIP1, NFATC3, GOLPH3, RRAGC, GPM6B, TUBB2A, GULP1, XPO7, HOPX, CP, ADAMTS1,
SPINK2, MUC5B, DRAM1, SPINT2, SLC12A2, MFAP5, ASS1, BIN1, SELE, DKK1, STAB1, CARMIL1, DAPK1, CCN1, RAB29, HBP1, EFNA1, IFIT2, TACSTD2, PLAAT3, SERINC1, KLK5, TRPS1, EIF1AY, SLK,
VNN1, RET, ERG, SEL1L3, MCL1, NEFM, ETNPPL, MGP, BMP2, SIK1, THBS2, RNASET2, ADAT1, ARHGEF10, F2RL1, CFH, ANO1, FRMD4B, CTSD, SYT1, DLK1, NDRG1, DENND3, PRPH, AHNAK2,
SULT1C2, BPHL, WASHC4, ALCAM, HSPB8, ST8SIA4, DMTF1, NRCAM, HSPB1, PPP2R2B, KRT17, HTR2B, ADGRG6, KDM5D, SLPI, MPDZ, RBMS1, JUP, SEMA6A, CXCL3, CCL5, CYP1B1, EPS8L2, AQP1, CXCL2,
PROM1, TM9SF3, FBP1, BHLHE41, SLC12A7, PDE4DIP, KLF2, COBLL1, MFAP3L, ELF5, EPCAM, RABAC1, LY6D, PRPF4, DSP, OLFML2B, GAS1, CPT1A, ANOS1, PERP, PRKCH
